Signature: H2O2
Species: Mus musculus
Database: PTMsigDB
Category: sites that change under a treatment, curated by PhosphoSitePlus

Proteins with sites that go up (16):
- Ptk2b (PTK2 protein tyrosine kinase 2 beta): Y402 up; PMID 15705590, 20688918
- Rps6kb1 (ribosomal protein S6 kinase B1): T412 up; PMID 21757713, 12384526
- Prkaa1 (protein kinase, AMP-activated, alpha 1 catalytic subunit): T183 up; PMID 11549258, 14985505, 20647423
- Prkd1 (protein kinase D1): S744 up; S748 up; PMID 16814111, 15084589, 25759386
- Acaca (acetyl-Coenzyme A carboxylase alpha): S79 up; PMID 20647423, 14985505
- Hspb1 (heat shock protein family B (small) member 1): S86 up; PMID 16840785, 15731106
- Shc1 (src homology 2 domain-containing transforming protein C1): S36 up; Y349 up; Y350 up; PMID 15930121, 18174162
- Mapk1 (mitogen-activated protein kinase 1): T183 up; Y185 up; PMID 15930121, 16963224, 20688918, 20362052, 15705590
- Syk (spleen tyrosine kinase): Y130 up; PMID 18689684, 9820500
- Foxo1 (forkhead box O1): S253 up; PMID 15930121, 19061837
- Cttn (cortactin): Y466 up; PMID 25825709, 10952984
- Akt1 (Akt serine/threonine kinase 1): S473 up; PMID 11507090, 15930121, 15705590, 19061837, 20362052
- Mapk3 (mitogen-activated protein kinase 3): T203 up; Y205 up; PMID 15930121, 16963224, 20688918, 20362052, 15705590
- Cav1 (caveolin 1, caveolae protein): Y14 up; PMID 11094059, 17331262
- Mapk14 (mitogen-activated protein kinase 14): T180 up; Y182 up; PMID 15782121, 17689282, 20362052
- Lyn (Lyn proto-oncogene, Src family tyrosine kinase): Y397 up; PMID 18387943, 25825709

Proteins with sites that go both ways (1):
- Map3k5 (mitogen-activated protein kinase kinase kinase 5): S90 down; T845 up; PMID 15782121, 19880523, 11920685
